Set: Activin A Embryonic stem cells 100 ng-ml GSE50856
Species: Mus musculus
Database: Enrichr library RNA-Seq Disease Gene and Drug Signatures from GEO
Study: GSE50856
Set type: genes differentially expressed between conditions of a GEO RNA-seq study
Resource: http://www.ncbi.nlm.nih.gov/geo/

Up-regulated or higher (498):
Spaar, AC152063, Acadl, Acsl3, Adam19, Adamts9, Adarb2, Adi1, Agpat3, Aldh9a1, Aldoa, Aldoc, Amot, Anxa4, Anxa6, Anxa7, Apela, Aplnr, Aplp2, Apoe, Arf1, Asns, Ass1, Atf4, Atp5f1a,
Atp5f1b, Atp5f1c, Atp5if1, Atp5pd, Atp6v1d, Bag3, Basp1, Bcas2, Bex1, Bex4, Bhlhe40, Birc5, Bmp2, Bnip3, Bsg, Btf3, C1qbp, Ca4, Calm2, Capns1, Cbx7, Ccdc47, Ccn1, Cct2, Cct4,
Cct7, Cct8, Cd24a, Cd59b, Cd9, Cdc42bpg, Cdh1, Cer1, Cfap36, Cfc1, Cfdp1, Chmp3, Chrd, Chst15, Cldn6, Cldn7, Clic1, Clic6, Clint1, Clk1, Clta, Cmah, Cotl1, Cpox, Creb3l1,
Crip2, Cripto, Ctnna1, Ctsc, Ctsl, Cyb5a, Cyb5r1, Cyp26a1, Nopchap1, Dapk1, Ddit4, Dgkk, Dlc1, Dnajc21, Dnajc7, Dnajc8, Dnmt3b, Dsg2, Dsp, Dstn, Dynll1, Dynlt1b, E2f4, Eef2, Egln1,
Egln3, Eif1ax, Eif2s2, Eif3h, Eif3m, Eif4a-ps4, Eif4a2, Eif4ebp1, Eif5a, Ell2, Elmo1, Emb, Eno1, Eno1b, Enpp3, Eomes, Epb41l2, Epb41l3, Epcam, Epha1, Epha2, Ero1a, Esrp1, Etv4, Ezr,
F11r, F2rl1, Fam162a, Fgf5, Fgf8, Flnb, Flt1, Foxa2, Foxh1, Foxj1, Foxq1, Fst, Fth1, Ftl1, Ftsj3, Fzd5, Fzd7, Fzd8, Gata6, Gdi2, Get3, Gfpt2, Gm10076, Ftl1-ps1, Gm10132,
Gm10163, Gm10240, Gm10273, Gm10275, Gm10288, Gm10709, Atp6-ps, Gm11223, GM11518, Uba52rt, Gm12669, Gm12715, Gm12901, Gm12918, GM13225, Gm13237, Gm13370, Gm13456, Gm13461, Gm14150, Gm14494, Gm14970, Gm15427, Gm15500, Rpl35rt,
GM20390, GM20721, Gm21596, Gm28439, Gm28661, Gm37009, Gm38393, Gm4366, Ahcyl, Gm5537, Gm5869, Gm6136, Gm6311, Rps7-ps3, Gm6863, Gm6969, Gm7336, Gm7367, Gm7536, Rps27a-ps3, Gm8797, Gm9385, Gm9531, Gm9794, Gm9843,
Gng3, Gpc3, Gpc4, Gpx1, Gpx3, Grb10, Grb7, Grn, Gse1, H1f0, H2-K1, H3f3b, Hat1, Hcfc1r1, Hes1, Hhex, Hint1, Hmga1, Hmox1, Hnrnpa3, Hprt1, Hsp90ab1, Hspa4, Hspa9, Hspe1,
Idh3a, Igdcc4, Igfbp2, Igfbp3, Isyna1, Itgb1, Itm2b, Itpr3, Jund, Jup, Kcnj3, Kit, Klf6, Klhdc3, Krt18, Krt8, L1td1, Lama5, Lamb1, Lamp1, Larp7, Ldha, Ldhb, Lefty1, Lgalsl,
Lgr5, Lhx1, Llgl2, Lsr, Ly6e, Lyar, Manf, Mapk3, Mapkapk3, Med21, Mif, Mixl1, Mrpl12, Mrpl42, mt-Co3, Mt1, Mt2, Mta3, Myadm, Myl12a, Myl12b, Nabp2, Naca, Naf1, Nanog,
Nars1, Ndrg1, Ndrg2, Nfe2l2, Nherf1, Nhp2, Nme2, Npepps, Npm1, Npm3, Ca2, Nudc, Oat, Ola1, Oxct1, P4hb, Pa2g4, Pcbp1, Pcdh1, Pcdh7, Pcmtd1, Pdap1, Pdia3, Pdia6, Pdk1,
Peg3, Penk, Pes1, Pfdn5, Pfkl, Pfn1, Pepf, Pgam1, Pgk1, Pgm2, Phb2, Phc1, Gpi1, Pim2, Pitx2, Pkd1l1, Pkdcc, Pkm, Plcb3, Plcg2, Plekhg3, Plod2, Plp2, Pmepa1, Pnpt1,
Podxl, Pold2, Polr2c, Pou5f1, Ppia, Ppib, Ppid, Ppp1ca, Ppp1r2, Prdx1, Prickle1, Prxl2a, Psmb6, Psmc5, Psmd12, Psmd3, Ptma, Rab18, Rab1a, Rab5c, Rabgap1l, Rack1, Ranbp1, Rap1b, Rarg,
Rbbp7, Rbp1, Rbpms, Rbpms2, Rdh11, RP24-545I11, Rpl10a-ps1, Rpl13a, Rpl14-ps1, Rpl15-ps3, Rpl17, Rpl19, Rpl21-ps8, Rpl23a, Rpl26, Rpl27-ps3, Rpl28-ps1, Rpl3, Rpl30-ps9, Rpl32, Rpl36a-ps2, Rpl36al, Rpl37rt, Rpl38, Rpl4,
Rpl6, Rpl7, Rpl7a, Rpl9-ps6, Rplp0, Rpn1, Rps10, Rps12, Rps17, Rps18, Rps2, Rps20, Rps24, Rps26, Rps27a, Rps3, Rps3a1, Rps3a2, Rps3a3, Rps4x, Rps6-ps4, Rps8, Rpsa-ps10, Rtn4, S100a10,
Sall1, Samd3, Sars1, Sema6d, Serbp1, Sfr1, Sgk1, Shb, Skil, Slc16a1, Slc16a3, Slc25a5, Slc27a2, Slc2a3, Slc39a8, Slc3a2, Slc7a3, Slc7a5, Slc7a7, Slc7a8, Slit3, Snrpd1, Snrpn, Snx3, Sox17,
Spint2, Sptb, Sqstm1, Srp68, Srsf5, St14, Stk26, Stmn2, Stx7, Stxbp2, Sumo1, Sumo2, Suz12, Tagln2, Tars1, T, Tceal9, Tcf7, Tcn2, Tes, Tgif1, Tle5, Tmbim6, Tmeff1, Tmem63b,
Tmsb10, Tnip1, Tnk1, Tnks2, Tom1l1, Tomm20, Tomm6, Tpd52, Tpi1, Tpm1, Tpm3, Tpm4, Traf4, Trh, Trim25, Tspan7, Tuba1a, Tuba1c, Tuba4a, Tubb4b, Tubb6, Txndc17, Uba52, Ubald2, Ubqln1,
Ucp2, Unc5b, Upp1, Utf1, Vat1, Vdac1, Vdac2, Vegfa, Vim, Vps25, Vrtn, Wbp2, Ybx2, Ybx3, Ywhah, Zc3hav1, Zfp36l2, Zfp7, Zic2, Zic3, Zic5, Zmynd8, Zscan10

Down-regulated or lower (495):
Ddx6 Set Mdn1 Kmt2a Ankrd17 Tbl1x Rapgef1 Ankhd1 Ubb Cdh2 Fscn1 Plch1 Msi1 Chd1 Actg1 Nup98 Rps2-ps10 Phip Arid2 Mapk1ip1l Ranbp2 Fgd4 Gm42927 Thbs1 Zc3h7b
Tnrc6b Gnb1 Tnrc6a Bclaf1 Clip3 Zfp664 Eif5 Golm1 Ccdc50 Mcm7 Gsk3b Dbn1 Atp2a2 Trp53bp1 Chpt1 Wdr6 H2ac7 Sqle Tcf12 Taok1 Syncrip Cntfr Pom121 Thrap3 Mib1
Gja1 GM10801 Birc6 Rgma Dtx4 Gcn1 Vezf1 Odc1 Papola Dnaja1 Pbx1 Nr6a1 Smg1 Fndc3c1 Cachd1 Sox4 Rbbp6 Smg7 Rrm2 Mapre1 Gm42669 Ilf3 Wnk1 Clic4 Mki67
Setd5 Rcc2 Fhl1 Gm29216 Chd7 Ppp2r1a Auts2 Dicer1 Tnrc6c Zfp266 Eif3a Ankrd11 Syne2 Nacc1 Mlec Ubr4 Erdr1x Nectin1 Rpsa Hnrnpm Zmat3 Sall4 Hnrnpd GM10717 Dnmt1
Frem2 Ivns1abp Mdc1 Mid1 Rrm1 Tmem131 Bptf Elavl1 Mtrnr2l7 Matr3 mt-Nd2 Mcm2 Scd2 Map1b Nucks1 GM10718 Brd4 Ubqln2 Cyb5b Psmd11 Hnrnpul1 Ddx17 Hnrnpu Mdk Actb
Khsrp Prr12 Drosha Hipk2 Lin28a Gnai2 Kmt2d Igfbp5 Hcfc1 Rfx7 Zeb2 Gm17132 Huwe1 Prtg Ywhaz Cnot1 Prrc2c mt-Cytb Dpysl5 Cad Lin28b Stox2 Ptbp1 Ipo9 Sf3b1
Cpsf6 Prpf8 Tead1 Rtn3 Spag9 Crebbp Trim71 Ptp4a2 Col2a1 Rbbp4 Celf1 Cadm1 Fads1 Smarca5 Tfrc Trip12 Fn1 Ubc Cbx5 Cdk4 Zbtb16 Plagl2 Fubp1 Bag6 Rpl21
Parp1 mt-Nd4 Gm17131 Tnpo1 Chd8 Raver1 Fam168b Greb1 Ddx3x Ep300 Celsr2 Acat2 Cse1l Ptprs Maged1 Midn Ubr5 Hmgcr Amotl1 Dcp2 Pbrm1 Kat6a Gmps Smarca4 Ccnd2
Fignl2 Kif1b Macroh2a1 Palld Prrc2a Zfp106 Gm13722 Fgfr1 Sf3b3 Sall2 Acin1 Vangl2 Rpl24 Pxdn Asxl1 Hmgb3 Prrc2b Klf3 Fzd3 Enah Ttyh3 Hnrnpa2b1 Ldlr Map4k4 Ncor2
Tpr Tle3 Hnrnpl Smo Numa1 Trim28 Eif2s3x Polr2a Vcan Arid1a Pecam1 Top2a Epb41l5 Brd3 Zfp462 Usp22 Atrx Bahcc1 Sox11 Baz1b Crabp2 Acaca Comt Smarce1 Slc38a2
Cpe Ubap2l Hmgb1 Hnrnpk Abl1 Col18a1 Ephb2 Cand1 Rad23b U2af2 Top1 Sox1 Flna Nup214 Mest Snrnp200 Srebf2 Ctnnb1 Ptpn13 Cecr2 mt-Nd1 Srsf1 Epb41 Cenpf Ctdsp2
Tulp4 Dhcr24 Srgap3 Greb1l AW822252 Ptn Eprs1 Bltp2 mt-Co2 Psip1 Ttll4 Gm8730 Msi2 Kpnb1 Mcm5 Ncoa6 Zfp423 Trrap Arhgap35 mt-Nd4l Ttc3 Clstn1 mt-Nd6 Nup210 Dpysl2
Uhrf1 Irs4 Sulf2 Lrp2 Mex3a Hnrnpa1 Gnas Scd1 Scrib Vars1 Eef1a1 Pax5 Ago1 Ccnd1 Srpk1 Phf6 Mcm4 Llgl1 Igdcc3 Acly Rpl23 Ddb1 Nup188 Rbm15b Slc38a1
Agrn Nedd4 Mcm6 Heatr1 mt-Atp6 Mapk6 Rplp1 Ywhag Chd4 Ckap5 Sfpq Gm42785 Slc2a1 Pou2f1 Igf2bp2 Gm15387 Sox13 Dock7 Sympk GM10721 Hnrnph1 Nsd1 Kif1a Sf3a1 Sfrp1
Zmiz1 Usp9x Plxna1 Supt16 Fem1b Soat1 Flrt3 Gatad2a Eif4g2 Tle4 Cfl1 Gm45038 Pabpc1 Wls Ncapd2 Med25 Hspa8 Dst Apc Srcap Spata13 Sp1 Adgrl2 Smarcd1 Ntn1
Lrp1 Sox12 Nsd2 Anapc1 Gm37515 Tsc22d1 Tenm3 Trp53i11 Pcbp4 Cltc Dhx9 Il17rd Zfp521 Tet3 Lars2 Pum2 Tead2 Otud4 Tmem72 Msmo1 Tuba1b H2ac23 Ube3a Ptp4a1 Csde1
Ylpm1 Ep400 Eef1g Ptch1 Ubfd1 GM21738 Fat1 Tubb5 Zfp36l1 Ddx39b Efna5 Ube4b Otx1 Marcksl1 Peg10 Sf1 Ptprf Tardbp G3bp1 Akap9 Mtcl1 Robo1 Clasp1 Eif4g3 Ago2
Jpt2 Eif4g1 Hmgcs1 Sox21 Tmem47 Cbx2 Knop1 Myh10 Tnrc18 Paip1 Mga Brd2 Rps2-ps6 Dync1h1 Lrrc58 Son Spen Celsr1 Ipo5 Igf2bp3 Nisch Srrm2 Mcm3 Ncor1 Fasn
Cdk12 Gapdh Ildr2 Marcks Igf1r Mylk Gtf2i En1 Arf3 Ubn2 Wdfy3 Hip1 Caprin1 Gm28438 Rpl3-ps1 Tenm4 Igf2bp1 Ssbp3 Zfhx3 Eif3b Bcl9 Cic Hnrnpr Axin2 Qki
Apcdd1 Smarcc1 Vcp Macf1 Mn1 Gli3 Mybbp1a Gm15459 Atn1 Sf3b2 Zdbf2 Sptbn1 GM10722 Sesn3 GM10719 Notch2 Nav1 Cyp51 Nap1l1 GM10800
